Organism: Homo sapiens
Source: Enrichr library LINCS L1000 Chem Pert
Set type: genes differentially expressed after treatment with a drug or compound
Resource: https://clue.io/

Up-regulated or higher (76):
RB1, IPO9, ASB4, CTRB2, PTPN13, ZRSR2, BTK, IL16, KAT7, IFT81, CEP164, MTCL1, LOC100499177, NR4A2, ASPN, C5, KAZN, TAF1A, FAM234B, ZNF93, LOX, DPF2, PLIN3, ARID4B, AHCYL2,
SRC, OR10J1, TIMM8A, SLC11A2, ARHGAP33, STUB1, CDV3, HBB, AZGP1, PLEC, CACNB2, HESX1, IGF1R, ARHGAP19, TCP10L3, INPP1, ATP6V0E1, ODAD2, ADRA1A, ADAMTS8, TM4SF1, ARHGAP22, ITFG2, NUBP2, PIGF,
MYO1F, MAU2, SNHG20, HAVCR1, KHDRBS3, GNL3L, SPINK2, PTMA, BICD1, DEFB1, TPI1, PRKCI, LGR5, TLE6, PDLIM4, ERG28, DPYSL4, PRY, PRR5, PPP2R5D, BLOC1S1, RAD50, DTNA, EIF5A, MBNL1,
IER3

Down-regulated or lower (51):
CCND3, CENPC, DSP, ATP6V1E1, BLCAP, ARHGAP35, ALDOA, EDNRA, CLEC2B, ID2, UBE3B, FEV, CASP3, CADM4, ASGR2, CLEC1B, ASMT, ASH1L, MIR9-1HG, KCNK1, TIMM17B, CTTN, FAM120A, RAB27A, ATF7IP,
ALDH9A1, NALF2, PIP4K2C, HLTF, AGK, CGA, OXA1L, ADK, AKT1, ABCF3, LOC220594, DHRS9, HSD17B12, BRCA2, EML3, BCAT2, GP2, HMG20B, ELK4, CHD3, ATP2C1, BDH2, RETREG2, HIC2, RACK1,
APOC4

Set: CPC002 VCAP 6H-mdl-28170-10.0
